Set: Rcor1 Fetal Liver Knockout GSE50708
Species: Mus musculus
Database: Enrichr library RNA-Seq Disease Gene and Drug Signatures from GEO
Study: GSE50708
Set type: genes differentially expressed between conditions of a GEO RNA-seq study
Resource: http://www.ncbi.nlm.nih.gov/geo/

Up-regulated or higher (495):
Stag2, Dcbld2, Mob3a, Rnf130, Rps8, Rnf10, Sord, Nbeal2, Itgb2, Smc2, Gm9531, Sir2l1, B2m, Hmgn1, Mindy1, Arl4d, Glud1, Cdc25b, Txn1, Nap1l1, Glg1, Tcea1, Bdh1, Arcn1, Tcp1,
Gfi1b, Atp2a3, Rps3, Ube2l6, Gcnt1, Tspan14, Iqgap1, mt-Atp6, Hbb-y, Rpl36a, Extl3, Cdc42, Mrpl15, Arpc1b, Gab2, Rps12-ps3, Hjurp, Ubl3, Clint1, Rps18-ps6, Sft2d2, Ptpn6, Gm2223, Ank, Tnks2,
mt-Nd5, mt-Nd1, Nras, Rps13-ps2, Prep, Afp, Rpl13a, Prdx6, Dlg1, Rogdi, Rps4x, Adcy7, Rpl35a, mt-Co2, Rpl23a, Cdan1, Hmgb2, Rps6, Ifi30, Gclm, Ncor1, S100a10, Btf3, Pabpc1, Mt1,
Sec11c, Wapl, Esf1, Adipor2, Zwint, Anp32a, Rlim, Snx4, mt-Nd2, Cnot6, Rnf114, Rap1a, Tomm70a, Hells, Arpc2, Dctpp1, Rps27, Epb41, Yme1l1, Mt2, Rbm3, Eif2s2, Snx5, Ptgr3, Phactr4,
Gm4332, Cbfb, Usp14, Spns2, Map3k3, Grb2, Rpl4, Mims2, Anxa2, Plek, Ints6l, mt-Nd6, Cbx5, Cat, Zfp266, Ivns1abp, Gm15387, Mki67, Syce2, Eml4, Cdc42bpb, Tec, Shmt1, Heca, Tbc1d22b,
Prkci, Washc4, Lpcat3, Gm10123, Treml2, Limd2, Rpl22, Rpl17, Rps15a, Sf3b1, Mbnl1, Glipr2, Trnt1, Tpt1, Rpl10-ps3, Tgm1, Hspd1, Pik3r1, Cd2ap, Hbb-bh1, Eef1a1, Cct8, Selenbp1, Ppp1cb, Calm1,
Gm6863, Rpl26, Prelid1, Jpt1, Mdm4, Tuba1c, Tm9sf3, Pkm, Arpc5, Ppia, Plin2, Mink1, Npc2, Ppp1ccb, Atl2, Lmo4, Nek6, Bnip3, Gapdh, Pfkp, Idi1, St3gal6, Lgals1, Ccdc88b, Bltp2,
Spcs3, Snap23, Ddx5, Rac2, Rpl14, Diaph1, Laptm5, Map2k4, Fubp1, Gm7336, Rbm39, Ugdh, Msn, Vdac2, Frrs1, Rps2, Lcp1, Gnai3, Eif3e, Topbp1, Actr2, Atl3, Rpl10a-ps1, Xpo7, Csf2rb,
Anxa6, Ncoa4, Ripor1, Myo1g, Pim1, Hadh, Rpl15-ps3, Cct4, Rpl3, Smc4, Csde1, Scyl2, Sapcd1, Hectd1, Pclaf, Itgb3, Zfp106, Glo1, Akr1b1, Ncapg, Dock2, Gm15459, Vat1, Hnrnpa2b1, Rpsa-ps10,
Fth1, Gng2, Ywhag, Ssx2ip, Pdk1, Rps27a-ps3, Cpd, Bmpr1a, Tardbp, Rpl32, H1f0, Eno1, Ebna1bp2, Map4k4, Rabgap1l, Rap1b, Rpl11, Ppp1r15b, Hmox1, Esco2, Odc1, Rsu1, Cks2, Gpx1, Nfe2,
Rps16, Rpl22l1, Gdi2, Pds5a, Chd3, Rpl24, Ptma, Sptan1, Atp13a3, Uhmk1, Rps7, Atrx, Itgb1, Arhgdib, Rhoa, Galk1, Pgk1, Vav1, Tab2, Macf1, Eef1b2, Cmas, Podxl, Ncf2, Cd47,
Clic1, Racgap1, Nop58, Rnf181, Tpi1, Hdgf, Slc16a3, Creg1, Prpf40a, Smg1, Rpl31, Gm13237, Xrn2, Fam111a, Arhgef12, Maged1, Itga4, Tmsb4x, Ddah2, Psme4, Rps11, GM20390, Gm29216, Rpl21, Dnaja4,
Cmah, Prdx3, Mob1a, S1pr4, Pik3cd, Ncoa3, Cops2, Trf, Psma4, Ldha, Csf2rb2, Ipo7, Tagln2, Ssr3, Myl12a, Rpl6, Fkbp1a, Bmp2k, Cnbp, Npm1, Rps23, Rnd2, Cggbp1, Rpl35rt, Etf1,
Vps13c, Vim, Ndrg3, Ampd2, Slc35c1, Pgam1-ps2, Ccnd2, Gm5537, Sash3, Gm10275, Trim44, Sptbn1, Rps20, Alb, Calu, Pum2, Slc2a1, Ghitm, Itm2b, Grb10, Ostf1, Hprt1, Rpl30, Cited2, Top1,
Rps6ka1, Tnfaip8, Prdx1, Tbk1, Slc45a3, Rsrp1, Capg, Rpl27-ps3, Rpl10, Rps19, Gmfb, Eif3m, Vps35, Tjp1, mt-Co1, Prr13, Aldoa, Flna, Jak2, Akr1a1, Tpm4, Nt5c3, Hmgb1, Serinc3, Eif4a2,
Nckap1l, Capza1, Rpl9, Myh10, Scd2, Nucks1, Ptpn7, Gmpr, Stat3, Rps25, Nsd2, Nme2, Nadk2, Bub1, Tln2, Rpl7, Higd1a, Mtch2, Spi1, Coro1a, Psmc6, Nusap1, Stmn1, Tbcel, Esd,
Rps3a1, Ranbp2, mt-Cytb, Xpo1, Spta1, Hsp90aa1, Galnt1, Top2a, Rbms1, Rassf3, Gm15500, Bnip3l, Nopchap1, Rps26, Rpl39, Arl6ip1, Rpl5, Gm9843, mt-Co3, Timcc, Mtpn, Add3, Tnrc6b, Hba-x, Fam162a,
Rnf213, Tshz1, Scd1, Adgra3, Ero1a, Ptbp3, Ssb, Cbx3, Ugcg, Igf1r, Mad2l1, Acvr1b, Ncoa1, Suz12, Hnrnpa3, Eif4g2, Slc7a6, Crlf3, Ccni, Bpgm, Tmod3, Hmmr, mt-Nd4, Rps24, Nek7,
Tpm3, Srsf3, Kcne3, Cpne3, Cenpv, 2810025M15Rik, Hspe1, Pgam1, Abce1, Ninl, Fignl1, Nherf1, Rpl23, Csnk1a1, Rps27a, Papola, Dstn, Ccdc186, Gpi1, Capza2, Calm2, Apoe, Eif5, Ccng1, Lpin2,
Rps6-ps4, Rpl34, Rpl38, Eif2s1, Mpzl1, Vps36, Anxa5, Mlec, Bcl2l1, Ywhae, Hsp90b1, Gfpt1, Exoc6, Bzw1, Lgmn, Mtap, Casp3, Cry2, Tpt1-ps3, Rbbp7

Down-regulated or lower (497):
Aars1, Abca3, Abcb4, Abcb6, Abcf1, Abcf2, Aco2, Acp5, Actb, Actg1, Actn4, Add2, Adrm1, Adsl, Ahcy, Ahsa1, Akt2, Alad, Aldh18a1, Alyref, Amfr, Anapc5, Ank1, Ankrd13a, Anp32b,
Ap1b1, Ap2a1, Ap2a2, Apeh, Aqp1, Arf5, Arhgdia, Arrb1, Atad3a, Atic, Atp5f1a, Atp5f1b, Atp5f1d, Atp5mc1, Atp5mc3, Atp6v0c, Atp7b, Bag6, Blvrb, Bop1, Bsg, Bysl, C1qtnf12, Cracd, Cactin,
Cad, Calm3, Calr, Capn1, Ccnd3, Ccne1, Cct5, Cct7, Cd82, Cdc20, Cdc34, Cdc37, Cdk4, Cdt1, Cfl1, Chaf1a, Chchd2, Chd4, Cherp, Cldn13, Cluh, Cnn3, Comt, Cox4i1, Cox5b,
Cpsf1, Ctbp1, Ctnnb1, Ctsb, Ctsd, Cxxc1, Cyb5r3, Cyc1, Cyth3, Dazap1, Ddb1, Ddost, Ddx17, Ddx21, Ddx23, Ddx27, Ddx39a, Ddx39b, Ddx54, Dlst, Dnajc11, Dnmt1, Dut, E2f4, Eef1d,
Eef2, Eef2k, Eftud2, Ehbp1l1, Ehd1, Eif3b, Eif3c, Eif3d, Eif3f, Eif3g, Eif3i, Eif3l, Eif4a-ps4, Eif4a1, Eif4a3, Eif4b, Eif4g1, Eif4h, Eif5a, Eif6, Epb42, Epn1, Epor, Erh, Ermap,
Erp29, Ewsr1, Farsa, Fasn, Tbrg4, Fau, Fbl, Fen1, Fkbp4, Fkbp8, Fpgs, Ftsj3, Fus, G3bp1, Gar1, Gart, Gata1, Gatad2a, Gcn1, Gemin5, Get4, Gga2, Glrx5, Gm10359, Uba52rt,
Gm12671, Gm12918, Gm15427, Naa12, Gm4617, Gm5148, Gm5641, Gm9800, Gnas, Gnb2, Got2, Gps1, Gpx4, Grina, Grwd1, Gstp1, Gtf2f1, Gtf2i, Gypc, H2az1, Hars1, Hba-a1, Hba-a2, Hbb-bs, Hbb-bt,
Hcfc1, Hdlbp, Hebp1, Hemgn, Hk1, Hmbs, Hmga1, Hmgb3, Hnrnpa0, Hnrnpa1, Hnrnpab, Hnrnpd, Hnrnpf, Hnrnpl, Hnrnpm, Hnrnpu, Hras, Hsp90ab1, Hspa8, Hsph1, Htra2, Icam4, Ifrd2, Ift140, Impdh2,
Ints1, Ipo5, Isyna1, Josd2, Kcnn4, Khsrp, Klf1, Klhdc3, Kmt5c, Lars2, Lig1, Lman2, Lmna, Lmo2, Lrrc47, Lrrc59, Lrwd1, Lsm4, Map2k2, Mars1, Maz, Mbd3, Mcm2, Mcm3, Mcm4,
Mcm5, Mcm6, Mcm7, Mdh2, Metap2, Mgst3, Minpp1, Mknk2, Mlf2, Mogs, Mrpl12, Mrto4, Mta2, Mthfd1, Mybbp1a, Mybl2, Myo18a, Ncapd2, Ncbp1, Ncln, Ndufs7, Ndufv1, Necap2, Nme1, Noc2l,
Noc4l, Nol6, Nolc1, Nono, Nop2, Nphs1, Npm3, Ca2, Nsun2, Nt5dc2, Nubp2, Nudc, Nup188, Nup210, Nup62, Nxpe2, Oat, Oaz1, Ogdh, Pa2g4, Pabpc4, Pacsin2, Parp1, Pcbp1, Pcbp2,
Pcna, Pdcd11, Pebp1, Pes1, Pfas, Pfkl, Pfkm, Pfn1, Pgp, Phb2, Phf5a, Phgdh, Piezo1, Pigq, Pklr, Plk1, Pmpca, Pola2, Pold1, Pold2, Polr1b, Polr2e, Ppan, Ppm1g, Ppp1ca,
Ppp1r9b, Ppp2r1a, Ppp2r1b, Ppp6r1, Prdx2, Prkag1, Prmt1, Prmt5, Prpf19, Prpf8, Prrc2a, Psmb3, Psmc3, Psmc4, Psmd2, Psmd3, Psmd4, Psmd7, Psmd9, Ptbp1, Ptdss2, Ptpa, Puf60, Pycr2, Rab43,
Rack1, Rad23a, Ran, Rangap1, Rapgef1, Raver1, Rbm38, Rbmxl1, Rcc1, Rcc2, Rcor1, Rgcc, Rgs12, Rhd, Rnf187, Rnps1, Rpa1, Rpia, Rpl10-ps1, Rpl10a, Rpl12, Rpl13, Rpl15, Rpl18, Rpl18a,
Rpl27, Rpl28, Rpl31-ps8, Rpl36, Rpl37a, Rpl37rt, Rpl41, Rpl7a, Rpl8, Rplp0, Rplp1, Rplp2, Rpn1, Rpn2, Rps12, Rps14, Rps15, Rps16-ps2, Rps18, Rps2-ps10, Rps21, Rps23-ps1, Rps28, Rps29, Rps5,
Rps9, Rrm1, Rrm2, Rrp1, Rrp12, Rtcb, Ruvbl1, Ruvbl2, Safb, Sbf1, Scarb1, Sdha, Sec61a1, Sf1, Sf3a1, Sf3a2, Sf3b2, Sf3b3, Sf3b4, Sfpq, Sh2d4a, Shmt2, Slc11a2, Slc16a1, Slc25a1,
Slc25a3, Slc25a37, Slc25a38, Slc25a5, Slc29a1, Slc35a4, Slc4a1, Slc66a2, Slc7a5, Smarca4, Smim1, Snrnp200, Snrnp70, Snrpa, Snrpb, Snu13, Sod1, Sphk1, Spire1, Sptb, Srm, Srrt, Srsf2, Ssrp1, Steap3,
Stip1, Stom, Stt3b, Supt5, Sympk, Tal1, Tbl3, Tcf3, Tcof1, Tfrc, Tgm2, Thop1, Thrap3, Timm13, Timm50, Tkt, Tle5, Tln1, Tmc6, Tmcc2, Tnfaip2, Tnk2, Tnpo2, Tns1, Tomm40,
Tpcn1, Tprg1l, Trim10, Trim28, Trmt61a, Tspan33, Ttll12, Tuba1b, Tuba4a, Tubb5, Tubb4b, Tufm, Txn2, Txnrd2, U2af1, U2af2, Uba1, Uba2, Uba52, Ubac1, Ubap2l, Ubc, Ube2s, Ube2v1, Ubtf,
Uck2, Ucp2, Uhrf1, Upf1, Uqcr11, Uqcrc1, Urod, Uros, Usp10, Usp5, Vars1, Vcp, Vdac1, Wdr18, Wdr4, Wdr46, Wdr81, Ybx1, Ybx3, Zbtb7a, Zfpm1, Zmynd8
